Paclitaxel_Hs 766T
Homo sapiens, Harmonizome dataset Tahoe Therapeutics Tahoe 100M Perturbation Atlas

Paclitaxel perturbation in Hs 766T cell line (Tahoe Therapeutics)

Set type: drug perturbation
Association: gene-drug perturbation associations by differential expression of gene following drug perturbation
Measurement: gene expression by RNA-seq

Increased expression (100):
- SCD (stearoyl-CoA desaturase)
- TIMP3 (TIMP metallopeptidase inhibitor 3)
- FTH1 (ferritin heavy chain 1)
- NRIP1 (nuclear receptor interacting protein 1)
- HLA-E (major histocompatibility complex, class I, E)
- B2M (beta-2-microglobulin)
- HLA-B (major histocompatibility complex, class I, B)
- SP100 (SP100 nuclear body protein)
- IFI44L (interferon induced protein 44 like)
- PALLD (palladin, cytoskeletal associated protein)
- ABTB2 (ankyrin repeat and BTB domain containing 2)
- DOK5 (docking protein 5)
- IFIT2 (interferon induced protein with tetratricopeptide repeats 2)
- SOD2 (superoxide dismutase 2)
- PLPP1 (phospholipid phosphatase 1)
- TPT1 (tumor protein, translationally-controlled 1)
- FTL (ferritin light chain)
- PARP14 (poly(ADP-ribose) polymerase family member 14)
- SLC5A3 (solute carrier family 5 member 3)
- ABCA1 (ATP binding cassette subfamily A member 1)
- HIVEP2 (HIVEP zinc finger 2)
- EXT1 (exostosin glycosyltransferase 1)
- SQSTM1 (sequestosome 1)
- IFITM1 (interferon induced transmembrane protein 1)
- MT1E (metallothionein 1E)
- EIF1 (eukaryotic translation initiation factor 1)
- RPS8 (ribosomal protein S8)
- AOPEP (aminopeptidase O (putative))
- ITGB8 (integrin subunit beta 8)
- IFIT3 (interferon induced protein with tetratricopeptide repeats 3)
- HLA-A (major histocompatibility complex, class I, A)
- N4BP2L2 (NEDD4 binding protein 2 like 2)
- FNDC3B (fibronectin type III domain containing 3B)
- CNTNAP3 (contactin associated protein family member 3)
- INTS6 (integrator complex subunit 6)
- GBP2 (guanylate binding protein 2)
- RPL37 (ribosomal protein L37)
- WARS1 (tryptophanyl-tRNA synthetase 1)
- IFITM3 (interferon induced transmembrane protein 3)
- IFI6 (interferon alpha inducible protein 6)
- SEMA3C (semaphorin 3C)
- EPS8 (EGFR pathway substrate 8, signaling adaptor)
- CAMK1D (calcium/calmodulin dependent protein kinase ID)
- LRP1B (LDL receptor related protein 1B)
- RPL35A (ribosomal protein L35a)
- ATF4 (activating transcription factor 4)
- RPS25 (ribosomal protein S25)
- KYNU (kynureninase)
- RPS12 (ribosomal protein S12)
- NFAT5 (nuclear factor of activated T cells 5)
- PELI2 (pellino E3 ubiquitin protein ligase family member 2)
- TGM2 (transglutaminase 2)
- IRAK2 (interleukin 1 receptor associated kinase 2)
- ETS2 (ETS proto-oncogene 2, transcription factor)
- RPL4 (ribosomal protein L4)
- ZFP36L1 (ZFP36 like 1 zinc finger CCCH-type)
- RPS13 (ribosomal protein S13)
- RPL12 (ribosomal protein L12)
- HDAC9 (histone deacetylase 9)
- FNIP1 (folliculin interacting protein 1)
- EPSTI1 (epithelial stromal interaction 1)
- KLF5 (KLF transcription factor 5)
- MXRA5 (matrix remodeling associated 5)
- NCOA7 (nuclear receptor coactivator 7)
- TAPBP (TAP binding protein)
- NBEA (neurobeachin)
- IFIH1 (interferon induced with helicase C domain 1)
- EIF3A (eukaryotic translation initiation factor 3 subunit A)
- RPL31 (ribosomal protein L31)
- MX1 (MX dynamin like GTPase 1)
- GNB1 (G protein subunit beta 1)
- EIF4A2 (eukaryotic translation initiation factor 4A2)
- B4GALT5 (beta-1,4-galactosyltransferase 5)
- DSPP (dentin sialophosphoprotein)
- ZBTB20 (zinc finger and BTB domain containing 20)
- ZFAND5 (zinc finger AN1-type containing 5)
- PATJ (PATJ crumbs cell polarity complex component)
- EEF2 (eukaryotic translation elongation factor 2)
- BRD2 (bromodomain containing 2)
- SPINK5 (serine peptidase inhibitor Kazal type 5)
- TUBB (tubulin beta class I)
- ENO2 (enolase 2)
- RPL26 (ribosomal protein L26)
- PTGIS (prostaglandin I2 synthase)
- HERC6 (HECT and RLD domain containing E3 ubiquitin protein ligase family member 6)
- ACSS2 (acyl-CoA synthetase short chain family member 2)
- ITPR2 (inositol 1,4,5-trisphosphate receptor type 2)
- GPRC5B (G protein-coupled receptor class C group 5 member B)
- MT2A (metallothionein 2A)
- NHS (NHS actin remodeling regulator)
- CLIC4 (CLIC family member 4)
- APOL6 (apolipoprotein L6)
- SMG1 (SMG1 nonsense mediated mRNA decay associated PI3K related kinase)
- SLC30A1 (solute carrier family 30 member 1)
- LYST (lysosomal trafficking regulator)
- OPTN (optineurin)
- EPB41 (erythrocyte membrane protein band 4.1)
- SAMD9L (sterile alpha motif domain containing 9 like)
- MYO1E (myosin IE)
- KCTD12 (potassium channel tetramerization domain containing 12)

Decreased expression (100):
- FLNB (filamin B)
- CD55 (CD55 molecule (Cromer blood group))
- TRIO (trio Rho guanine nucleotide exchange factor)
- PALM2AKAP2 (PALM2 and AKAP2 fusion)
- DPYD (dihydropyrimidine dehydrogenase)
- NDRG1 (N-myc downstream regulated 1)
- MYO10 (myosin X)
- HIVEP3 (HIVEP zinc finger 3)
- NAMPT (nicotinamide phosphoribosyltransferase)
- MYOF (myoferlin)
- EMP1 (epithelial membrane protein 1)
- MACF1 (microtubule actin crosslinking factor 1)
- ASPH (aspartate beta-hydroxylase)
- SULF1 (sulfatase 1)
- ITGA6 (integrin subunit alpha 6)
- MSN (moesin)
- DOCK5 (dedicator of cytokinesis 5)
- ANLN (anillin, actin binding protein)
- KCNMA1 (potassium calcium-activated channel subfamily M alpha 1)
- PSD3 (pleckstrin and Sec7 domain containing 3)
- HMGA2 (high mobility group AT-hook 2)
- CD44 (CD44 molecule (IN blood group))
- ADAMTS16 (ADAM metallopeptidase with thrombospondin type 1 motif 16)
- ITGA2 (integrin subunit alpha 2)
- CUL4B (cullin 4B)
- EZR (ezrin)
- MAP4K4 (mitogen-activated protein kinase kinase kinase kinase 4)
- CAV1 (caveolin 1)
- MYH9 (myosin heavy chain 9)
- BCL2L1 (BCL2 like 1)
- FN1 (fibronectin 1)
- RICTOR (RPTOR independent companion of MTOR complex 2)
- AHNAK (AHNAK nucleoprotein)
- LMNA (lamin A/C)
- ARHGAP29 (Rho GTPase activating protein 29)
- SBF2 (SET binding factor 2)
- SLC35F3 (solute carrier family 35 member F3)
- CDK6 (cyclin dependent kinase 6)
- ACTN4 (actinin alpha 4)
- RBM39 (RNA binding motif protein 39)
- MAML2 (mastermind like transcriptional coactivator 2)
- POTEF (POTE ankyrin domain family member F)
- ADAMTS6 (ADAM metallopeptidase with thrombospondin type 1 motif 6)
- TMSB4X (thymosin beta 4 X-linked)
- ESYT2 (extended synaptotagmin 2)
- RIN2 (Ras and Rab interactor 2)
- CAPRIN2 (caprin family member 2)
- PHLDB2 (pleckstrin homology like domain family B member 2)
- NUCKS1 (nuclear casein kinase and cyclin dependent kinase substrate 1)
- DIAPH3 (diaphanous related formin 3)
- SMAD3 (SMAD family member 3)
- ERC2 (ELKS/RAB6-interacting/CAST family member 2)
- COL17A1 (collagen type XVII alpha 1 chain)
- TOP2A (DNA topoisomerase II alpha)
- CRACDL (CRACD like)
- TPX2 (TPX2 microtubule nucleation factor)
- ASAP2 (ArfGAP with SH3 domain, ankyrin repeat and PH domain 2)
- HNRNPA2B1 (heterogeneous nuclear ribonucleoprotein A2/B1)
- C4BPB (complement component 4 binding protein beta)
- FUT8 (fucosyltransferase 8)
- ANKRD33B (ankyrin repeat domain 33B)
- ZC3HAV1 (zinc finger CCCH-type containing, antiviral 1)
- ZEB1 (zinc finger E-box binding homeobox 1)
- HSD17B2 (hydroxysteroid 17-beta dehydrogenase 2)
- ITGB1 (integrin subunit beta 1)
- ZNF292 (zinc finger protein 292)
- FLNA (filamin A)
- PLS3 (plastin 3)
- PRKDC (protein kinase, DNA-activated, catalytic subunit)
- NCEH1 (neutral cholesterol ester hydrolase 1)
- RASAL2 (RAS protein activator like 2)
- PKM (pyruvate kinase M1/2)
- STC1 (stanniocalcin 1)
- KMT2E (lysine methyltransferase 2E (inactive))
- NRG1 (neuregulin 1)
- JMJD1C (jumonji domain containing 1C)
- LNPEP (leucyl and cystinyl aminopeptidase)
- EFHD2 (EF-hand domain family member D2)
- DOCK9 (dedicator of cytokinesis 9)
- ITCH (itchy E3 ubiquitin protein ligase)
- CENPF (centromere protein F)
- LAMC2 (laminin subunit gamma 2)
- YWHAB (tyrosine 3-monooxygenase/tryptophan 5-monooxygenase activation protein beta)
- YWHAZ (tyrosine 3-monooxygenase/tryptophan 5-monooxygenase activation protein zeta)
- ARFGEF2 (ARF guanine nucleotide exchange factor 2)
- ARHGEF10 (Rho guanine nucleotide exchange factor 10)
- SPAG9 (sperm associated antigen 9)
- PLEC (plectin)
- GOLGA4 (golgin A4)
- PRSS23 (serine protease 23)
- TOP1 (DNA topoisomerase I)
- NAP1L1 (nucleosome assembly protein 1 like 1)
- OGA (O-GlcNAcase)
- KIAA0040 (KIAA0040)
- DCBLD2 (discoidin, CUB and LCCL domain containing 2)
- ACTN1 (actinin alpha 1)
- CSE1L (chromosome segregation 1 like)
- MBOAT2 (membrane bound glycerophospholipid O-acyltransferase 2)
- THSD4 (thrombospondin type 1 domain containing 4)
- APLP2 (amyloid beta precursor like protein 2)
